Organism: Homo sapiens
Source: Harmonizome dataset LINCS L1000 CMAP Signatures of Differentially Expressed Genes for Small Molecules
Set type: small molecule perturbation
Association: gene-small molecule associations by differential expression of gene following small molecule perturbation
Measurement: gene expression by L1000 assay

Increased expression (49):
- 1060P11.3
- ABCG1 (ATP binding cassette subfamily G member 1)
- ADAM28 (ADAM metallopeptidase domain 28)
- ADGRF5 (adhesion G protein-coupled receptor F5)
- ALCAM (activated leukocyte cell adhesion molecule)
- ARHGAP29 (Rho GTPase activating protein 29)
- ATF3 (activating transcription factor 3)
- BASP1 (brain abundant membrane attached signal protein 1)
- BTG1 (BTG anti-proliferation factor 1)
- CCN1 (cellular communication network factor 1)
- CCN2 (cellular communication network factor 2)
- CCNG2 (cyclin G2)
- CDH11 (cadherin 11)
- CDK19 (cyclin dependent kinase 19)
- CDKN1B (cyclin dependent kinase inhibitor 1B)
- CLIC5 (CLIC family member 5)
- DENND1B (DENN domain containing 1B)
- DPM3 (dolichyl-phosphate mannosyltransferase subunit 3, regulatory)
- DUSP4 (dual specificity phosphatase 4)
- EMP1 (epithelial membrane protein 1)
- ETS2 (ETS proto-oncogene 2, transcription factor)
- F2RL1 (F2R like trypsin receptor 1)
- F3 (coagulation factor III, tissue factor)
- H1-0 (H1.0 linker histone)
- H1-2 (H1.2 linker histone, cluster member)
- H2BC5 (H2B clustered histone 5)
- H4C11 (H4 clustered histone 11)
- HBP1 (HMG-box transcription factor 1)
- HECA (HECA ribonucleoprotein granule regulator)
- HSD17B11 (hydroxysteroid 17-beta dehydrogenase 11)
- HSD17B6 (hydroxysteroid 17-beta dehydrogenase 6)
- IGF1R (insulin like growth factor 1 receptor)
- IGFBP2 (insulin like growth factor binding protein 2)
- IGFBP7 (insulin like growth factor binding protein 7)
- JAG1 (jagged canonical Notch ligand 1)
- MAFF (MAF bZIP transcription factor F)
- MTSS1 (MTSS I-BAR domain containing 1)
- NT5E (5'-nucleotidase ecto)
- PAWR (pro-apoptotic WT1 regulator)
- PRKCI (protein kinase C iota)
- RFTN1 (raftlin, lipid raft linker 1)
- RNASE1 (ribonuclease A family member 1, pancreatic)
- S100A8 (S100 calcium binding protein A8)
- SH3BGRL (SH3 domain binding glutamate rich protein like)
- SMAD3 (SMAD family member 3)
- THBS1 (thrombospondin 1)
- TNFSF10 (TNF superfamily member 10)
- TUFT1 (tuftelin 1)
- WEE1 (WEE1 G2 checkpoint kinase)

Decreased expression (41):
ABCE1, ALDH1A2, CCND2, CTSK, CXCL1, CXCL5, CXCL8, DKC1, DPT, GSPT1, HBB, HIGD1A, HNRNPD, HOXB2, HSPA6, HSPA8, HSPH1, INPP1, KPNA2, KRT14, LTF, MMP7, NDN, NEFL, NOLC1,
PENK, PIK3R1, PIP, PPIF, RRS1, S100A2, SACS, SCG5, SFPQ, SLC5A6, SRSF2, TCN1, TFF1, TNC, TRAPPC3, WDR12

Gene set: BRD-K27305650_LY-294002_PC3_6.0_h_10.0_um
